Organism: Rattus norvegicus
Source: Enrichr library TG GATES 2020
Set type: genes differentially expressed in rat or human cells and tissues after a compound
Resource: https://toxico.nibiohn.go.jp/english/

Genes (228):
Aldh1a1, Por, Slco1a6, Ugt2b7, Ccl5, LOC100911033, Igll2, Tmem176a, Timm9, Ca3, Ugdh, Plaat3, Mgst2, Fgfr1, LOC100911506, Pik3c2g, Cyp3a2, Adgrv1, Sall1, Lgsn, Nr1i3, Lrp3, Tmem50b, Rprm, LOC100911030,
H6pd, Enc1, Ildr2, Anxa7, Ahctf1, Psat1, Brd4, Tmed3, Entpd5, Srd5a1, Rnf6, Slc34a2, Cmya5, Cdc50b, Tars3, LOC102555377, Atp5if1, Ifitm3, CGCT, Hsd17b6, Akr1c3, Rt1-ec2, Mpzl2, Casp12, Hsdl2,
Cyfip2, Abhd2, Inhba, Ephx1, Sult1e1, Slc1a6, Akr7a3, Vnn1, Tppp, Ncald, Myo7b, Slc26a1, Slc6a9, Slc17a3, Glrx2, Gstp1, Tmem97, Me1, Isyna1, Tpm2, Prodh1, C1S1, Dusp6, Cyp4a3, Tent2,
Fam151b, Ccnd2, Bmf, Fcna, Gsta3, Nrep, Tsc22d1, Pfkfb1, Wwc3, Dhcr7, Akr1c1, Spin2b, Elapor1, Bhlha15, Gimap4, Marcks, Emp1, Srxn1, R3hdm2, Coro1a, Ddx52, Fgl2, Incenp, Cd38, Mgmt,
Txnrd1, Marveld1, Omd, Ddhd1, Mrps18c, Osbpl3, Rbms1, Cxcl12, Aspa, Dap, Pcp4, Cyp3a9, Sparcl1, Reep6, Akr1c3l1, Crb3, Ermp1, Ndufaf4, Arpp19, Slc35e3, Il1b, Pdgfrb, Phgdh, Hnrnpa2b1, Psma7,
Adgre1, Cav2, S1pr2, Snx10, Gstt3, Aldh1b1, Gclc, Steap3, Adora2b, Ugt2b34l1, Smoc1, Sdc1, Kif26b, Lrp6, Csad, Gfra3, Insig1, Gclm, Il13ra2, Irx1, AKR7A5, Jchain, LOC100912167, Ctps1, Eci1,
Tcf21, Psmb9, Itgae, Yars1, Slc13a4, Jund, Epha3, Atp2b2, Asf1a, Crem, Llgl2, Tmem41a, Fkbp5, Gucy1b1, Mrpl52, LOC102554026, Rdh5, Nr3c1, Socs2, Acaca, Ugp2, Siah1, Kitlg, Acsm2, Cryl1,
Uqcc6, Zfp704, Ca2, Rmdn2, Fasn, Ugt2b1, Aldh1l1, Igg-2a, Zfp68, Slc22a8, Sema4a, Gsr, Stac3, Nectin2, Atg10, Slc16a10, Fgl1, Gpx2, Sult1c2a, Rnf38, Golm1, Btg2, Ppcs, Aif1, Nupr1,
Casp4, Pdcd4, Prlr, Gstm4, Cpne8, Zfp212, Slc13a3, Abcc4, Creg1, Htatip2, Crybg2, Adora1, Otud1, Spink1, Mbnl2, Cfd, Gbp2, Podxl, Wfdc3, Prim1, Lox, Fgr, Gmppb, H1f0, Asns,
Ube2n, Ubash3a, Spp1

Gene set: 29d acetaminophen
